Flumatinib (mesylate)_MIA PaCa-2
Homo sapiens, Harmonizome dataset Tahoe Therapeutics Tahoe 100M Perturbation Atlas

Flumatinib (mesylate) perturbation in MIA PaCa-2 cell line (Tahoe Therapeutics)

Set type: drug perturbation
Association: gene-drug perturbation associations by differential expression of gene following drug perturbation
Measurement: gene expression by RNA-seq

Increased expression (100):
MYH9 HSP90AB1 PTMA NPM1 RAI1 SET HNRNPA2B1 CENPF UACA RPS12 PGK1 RPL37A YWHAG SRRM2 EEF2 ANGPTL4 CAPRIN2 TPM3 HIVEP3 ANKRD36 VIM RPL3 GBE1 HSP90AA1 IGF2BP3
TOP2A XPO1 RPS3 YEATS2 ADAM17 TMSB4X PLEC HNRNPH1 HNRNPA1 CDK19 KTN1 MKI67 DST SYNCRIP DYNC1H1 ITGB1 GPAT3 TAF15 PPP1R15A SFPQ CSNK1A1 RPL23 ERRFI1 DNAJC5 MT2A
LRRFIP1 ESYT2 ENO1 MYH10 LUC7L3 AKAP9 SLC20A1 YWHAZ MSN ITPR3 DOCK11 PRELID2 EZR ANKRD12 CALM2 RPL4 MOK SLK MYO10 SREK1 KLC1 PRRC2C PNISR RPL26 CAMTA1
FNIP1 PPFIA4 NFE2L1 ANLN FLNB ADAM10 ADGRG6 GCNT2 STAT1 PTPRF SMYD3 TPR CEP192 PDE4D TRERF1 UBE2E3 CEP170 TPM4 HNRNPU CEP250 HMGB2 SRSF11 SPTBN1 MTR KMT2C

Decreased expression (100):
GAPDH TP63 NFAT5 FTH1 HSPA5 MAP1LC3B TM4SF1 ZDHHC14 TMSB10 SEMA3A CD44 FTL SMURF2 RAB7A CADM2 ERO1A IMMP2L POTEF SEMA3C WARS1 EGR1 TNS3 MT1X HMGA1 EHBP1
LOC112694756 EPHA4 IARS1 PLSCR1 DDX60L ZFP36L1 RASSF8 P4HB TMEM123 MCTP1 JUN ARIH1 TSC22D2 UBC SRGAP1 ZBTB38 HLA-B PHLDA1 SOD2 SP100 INTS6 ZSWIM6 TAPBP TFPI BICD1
IFIH1 GNAS GPRC5A CNOT1 TFRC ARHGAP5 HSP90B1 PARP14 DLG1 NEK10 CSMD3 FUS ACTG1 RIGI GNB1 VMP1 FBXO11 PDE10A NPR2 SCD PRRC2B HNRNPC TGM2 NUFIP2 BSG
CANX GARS1 MYC HERPUD1 LDHA HSPA9 PSD3 RPL28 AP2B1 DNER IFRD1 EIF1 RPLP0 FOSB ASTN2 S100A9 CFAP299 ZCCHC7 H1-0 HERC4 OAS3 ARF1 ANXA2 RUNX1 RPL8
